# BRD-K64800655_PHA-793887_SKBR3_3_h_1.11_um

Organism: Homo sapiens
Source: Harmonizome dataset LINCS L1000 CMAP Signatures of Differentially Expressed Genes for Small Molecules
Set type: small molecule perturbation
Association: gene-small molecule associations by differential expression of gene following small molecule perturbation
Measurement: gene expression by L1000 assay

Increased expression (54):
THBS4, MAGEA3, SERPINB9, AREG, RBP1, PLAT, SUCLG2, LSM5, RNH1, RNASE6, CARMIL1, TGFA, LAMP3, EGFL6, CLIC5, RPS4Y1, LPXN, VIM, MEIS1, TPSAB1, IDH1, COL15A1, KDM5D, NARS1, ANOS1,
FOSB, TIMP3, 1060P11.3, MXRA5, SPON1, EMP1, DDX3Y, PRAME, KHDRBS3, EIF1AY, NTS, GALC, MAGEA6, RUBCNL, ANXA5, OSBPL10, TPSB2, MDFIC, GSTT1, RPL39L, SMAD2, TES, ME1, KIF5B, FABP5,
TFRC, ACKR3, EPB41L3, SLC39A6

Decreased expression (57):
- ADGRG2 (adhesion G protein-coupled receptor G2)
- ARG1 (arginase 1)
- ASPM (assembly factor for spindle microtubules)
- AURKA (aurora kinase A)
- AZGP1 (alpha-2-glycoprotein 1, zinc-binding)
- CCL2 (C-C motif chemokine ligand 2)
- CCNA2 (cyclin A2)
- CCNE2 (cyclin E2)
- CCNF (cyclin F)
- CD24 (CD24 molecule)
- CD59 (CD59 molecule (CD59 blood group))
- CDC20 (cell division cycle 20)
- CDK7 (cyclin dependent kinase 7)
- CHI3L1 (chitinase 3 like 1)
- CKS2 (CDC28 protein kinase regulatory subunit 2)
- CLU (clusterin)
- CRISP3 (cysteine rich secretory protein 3)
- DDIT4 (DNA damage inducible transcript 4)
- DEPP1 (DEPP autophagy regulator 1)
- DUSP1 (dual specificity phosphatase 1)
- EFEMP1 (EGF-like fibulin extracellular matrix protein 1)
- EGFR (epidermal growth factor receptor)
- EIF5 (eukaryotic translation initiation factor 5)
- EXT1 (exostosin glycosyltransferase 1)
- FDFT1 (farnesyl-diphosphate farnesyltransferase 1)
- GARRE1 (granule associated Rac and RHOG effector 1)
- HES1 (hes family bHLH transcription factor 1)
- ID1 (inhibitor of DNA binding 1)
- ID3 (inhibitor of DNA binding 3)
- IGF2BP3 (insulin like growth factor 2 mRNA binding protein 3)
- IGFBP6 (insulin like growth factor binding protein 6)
- IVNS1ABP (influenza virus NS1A binding protein)
- KANK1 (KN motif and ankyrin repeat domains 1)
- KIF14 (kinesin family member 14)
- KLHL9 (kelch like family member 9)
- KLK5 (kallikrein related peptidase 5)
- LTF (lactotransferrin)
- MIOS (meiosis regulator for oocyte development)
- MMP14 (matrix metallopeptidase 14)
- MYC (MYC proto-oncogene, bHLH transcription factor)
- NPY (neuropeptide Y)
- NUP62 (nucleoporin 62)
- ORM1 (orosomucoid 1)
- PLAAT4 (phospholipase A and acyltransferase 4)
- RAD9A (RAD9 checkpoint clamp component A)
- RCAN1 (regulator of calcineurin 1)
- RGS4 (regulator of G protein signaling 4)
- S100A12 (S100 calcium binding protein A12)
- SAV1 (salvador family WW domain containing protein 1)
- SLPI (secretory leukocyte peptidase inhibitor)
- STC2 (stanniocalcin 2)
- TCF7L1 (transcription factor 7 like 1)
- TSC22D3 (TSC22 domain family member 3)
- TXNIP (thioredoxin interacting protein)
- XBP1 (X-box binding protein 1)
- YKT6 (YKT6 vesicular SNARE protein)
- ZNF22 (zinc finger protein 22)
